Organism: Homo sapiens
Source: Harmonizome dataset LINCS L1000 CMAP CRISPR Knockout Consensus Signatures
Set type: gene perturbation
Association: gene-gene associations by differential expression of gene A following perturbation of gene B
Measurement: gene expression by L1000 assay

Increased expression (250):
RPS4Y1, HOPX, CXCL14, EIF1AY, MAP7, RNASE1, KDM5D, HPGD, AKR7A2, DLK1, GUCY1A1, F2R, HMGB3, RAPSN, SELENOP, HS2ST1, CDCA4, RBM3, SERPINF1, TIMP3, RPS5, ADH1B, RAB38, TYRP1, ECI2,
ADAMDEC1, TOX3, SDC2, DDX3Y, POLE2, TFPI, FABP4, NUSAP1, PRDX4, FASN, CRIP2, TMEM45A, POLR2L, SPINK5, NDUFB6, SPRY1, GAL, PLSCR4, CALD1, TMEM14B, CLCA1, SPINK2, LSM2, SAMSN1, IMPA2,
TMEM14A, THBS1, SELENOF, PCLAF, PMP22, CALML5, GJA1, CXCL12, TMEM158, MFHAS1, AKR7A3, RAB20, SIVA1, SUB1, TMX1, COL3A1, RAPGEF5, IL7, AMD1, SELENOW, CYB5A, SH3BGRL, TUBA1A, TSPAN6, WDR7,
CCL19, GNAI1, LPAR1, C1QA, CD36, ITGB3BP, COPS4, MOXD1, FGFR3, COMMD8, TFF3, COPS7A, DNMT3A, SDHAF3, HPF1, FKBP1B, KRT1, SPTSSA, FST, TCEAL9, MS4A4A, RBPMS, MFAP2, TMEM165, PCNA,
GUCY1B1, TXNDC9, ANOS1, FCGBP, PPA2, CD99, MMP11, GCK, DCN, VKORC1, NID1, C1QB, CREBL2, LRBA, CENPU, LORICRIN, DDHD2, MAN2A1, BNIP3, KRT2, TSPAN4, CTSH, SEC23A, NANOG, HMGB2,
CPB1, CEP170, ZNF274, RPA3, MPC2, GSTO1, CCNA2, SNCA, INSIG1, MMP1, CST6, FRZB, MREG, MYO1D, NPM3, PHACTR2, RBX1, PLPP3, TYMS, HSD17B8, CD300A, ACSL5, VCAM1, ATF1, APIP,
PSMD10, CD59, MAD2L1, AK4, SMYD3, DOCK4, FABP5, NETO2, CRYL1, MARCKSL1, CD164, OGFOD3, RGCC, SKIC8, ZNF226, LYVE1, HSD17B2, WWTR1, PEX7, HSPA13, SNX7, DNASE1L3, ALDH1A2, RAB25, ENO1,
FSTL1, CNN3, TACC1, HADHA, ERG, SUMO3, DAPK1, GCG, PTK2, BIRC5, ACADM, CD209, LAPTM5, DCXR, MRPL13, NDN, PEX2, RGS1, SEPTIN10, CHKB, CDK2AP1, F13A1, KRT10, TMED7, CD84,
DEGS1, H2AC25, IL2RB, ENO2, GLTP, CLN5, STAT3, NDUFS4, IRF6, DDX60, CD48, ERLIN2, S100A7, CEL, ELOVL5, ASH2L, SLURP1, SMPDL3A, DCAF10, SLC25A6, SPARC, PRSS12, CPQ, PRKD3, CXADR,
HOXB2, COMMD10, MLF1, GBE1, STAB1, ALDH3A2, SERPINB9, H2AZ1, SOSTDC1, MANSC1, MAGT1, ENPP2, TMEM204, NPR3, EGLN3, C1orf115, CYP2B6, RBBP4, CDC42EP4, SFRP1, GSTA4, RPL13, CD52, GTPBP8, FAM30A

Decreased expression (249):
CHAC1, ASS1, XIC, TIMM22, HSPA1A, KCNJ16, PAK1, CXCL8, GNAS, ASNS, G0S2, DHRS2, LYPD1, STC2, CDKN1A, HMOX1, ANXA1, PRPF4, LCN2, UCP2, CFB, SLC38A1, PAN2, GPRC5A, AKR1C2,
HSPA6, CYP1B1, HSPH1, NEFH, IRS2, PCDH9, TM9SF3, CRISPLD2, CALB1, GLOD4, IFRD2, BLNK, GOLGA8A, LGALS3BP, ALOX5, EGR1, MAP1LC3B, BMP2, RELB, MAP4K4, PEG10, ROBO1, DDIT3, SNAP25, SLC7A11,
PSMD4, CEBPG, S100A10, DNAJC2, MPPED2, KLK11, CNOT4, GARS1, TUFT1, SMC1A, TFPI2, SLC6A14, TENT5A, TSPAN8, BMP7, COG7, CCL20, PRKCA, MALT1, H2BC12, ZYX, OSBPL2, STC1, RRS1, TNFRSF10B,
H2BC5, SLC7A5, BAZ2A, MXI1, CSGALNACT1, CHD7, PTN, SLC2A5, DNAJB1, RRBP1, WARS1, FAM110B, ODC1, BCAT1, PILRB, EGFL6, CSRP2, CA10, HSPA5, IGF1R, UCHL1, TRIP6, FLRT3, AUTS2, ERAP2,
BAMBI, SLC12A2, MKNK2, RAB5B, OGA, AKR1C3, C14orf132, GPR17, INHBE, LRRN3, RRAGD, PKD1P1, SERPINB2, VEGFA, EIF6, PLXNB2, JAK1, ATF4, MINK1, ALDH5A1, PCP4, PIEZO1, IRS1, S100P, CLIC3,
KLK10, SGK1, SPR, STAT6, KCNK12, DKK1, ERP44, HSPB8, CD70, CLGN, CLCN4, SMARCC2, MMP7, MARCHF6, COL9A2, GSTP1, CEMIP, SUPV3L1, AKR1C1, BCL3, SPATA20, NARS1, TIPARP, CEBPB, POU4F1,
PLK2, RNF167, CXCL5, RASA4, BIK, MATN2, CNTN1, BTG2, CACNG4, HOMER1, IL6, MYOF, ABHD4, PPME1, DNAJB2, EIF5B, MVP, CTNND2, BID, AKR1B10, GPD1L, PFKP, SORL1, SIRPA, CES1,
CASP2, ERCC5, MT1X, ABAT, PARP12, CSF3R, RNASET2, NADSYN1, ELMO1, MAFB, MSLN, IER5, PARP6, GABBR2, TAP1, MMP3, CUX1, S100A11, STXBP2, NKX2-2, SULT1C2, DLX2, SLC3A2, ITCH, CHST11,
MFSD1, MICB, NPIPB3, GAD1, ZDHHC11, CHPF2, PABPC4, MUC16, NOLC1, SH3GL2, CDV3, H2AC6, SLPI, VGLL4, ATP6V1G1, DDX11, PSAT1, LZTS3, F3, SERPINA1, CXCL1, VTCN1, WDR45, ITGB4, LAMB3,
LRP4, AUP1, ZRSR2, KLHL21, ATP1A2, GADD45A, NOP56, MS4A3, MAGEA1, DEPTOR, CDK5RAP3, SLC36A1, TPP1, GSTK1, INSR, SLC7A1, NGRN, COLGALT2, PIK3CD, IL2RG, UTP3, ALG8, ANXA3, GBA1LP

Gene list: LILRB5
leukocyte immunoglobulin-like receptor, subfamily B (with TM and ITIM domains), member 5. This gene is a member of the leukocyte immunoglobulin-like receptor (LIR) family, which is found in a gene cluster at chromosomal region 19q13.4. The encoded protein belongs to the subfamily B class of LIR receptors which contain two or four extracellular immunoglobulin domains, a transmembrane domain, and two to four cytoplasmic immunoreceptor tyrosine-based inhibitory motifs (ITIMs). Several other LIR subfamily B receptors are expressed on immune cells where they bind to MHC class I molecules on antigen-presenting cells and inhibit stimulation of an immune response. Multiple transcript variants encoding different isoforms have been found for this gene. [provided by RefSeq, Jul 2008] (NCBI Entrez Gene Database, 10990)
Link: https://ncbi.nlm.nih.gov/gene/10990
